Organism: Homo sapiens
Source: Harmonizome dataset LINCS L1000 CMAP Signatures of Differentially Expressed Genes for Small Molecules
Set type: small molecule perturbation
Association: gene-small molecule associations by differential expression of gene following small molecule perturbation
Measurement: gene expression by L1000 assay

Increased expression (123):
- NT5E (5'-nucleotidase ecto)
- IFITM1 (interferon induced transmembrane protein 1)
- TIMP3 (TIMP metallopeptidase inhibitor 3)
- MFAP5 (microfibril associated protein 5)
- ANXA1 (annexin A1)
- GPM6A (glycoprotein M6A)
- DDHD2 (DDHD domain containing 2)
- CYBRD1 (cytochrome b reductase 1)
- CPM (carboxypeptidase M)
- CD93 (CD93 molecule)
- FAM162A (family with sequence similarity 162 member A)
- SCG5 (secretogranin V)
- HCLS1 (hematopoietic cell-specific Lyn substrate 1)
- SPON2 (spondin 2)
- GALNT12 (polypeptide N-acetylgalactosaminyltransferase 12)
- CFI (complement factor I)
- THY1 (Thy-1 cell surface antigen)
- NR4A3 (nuclear receptor subfamily 4 group A member 3)
- STC1 (stanniocalcin 1)
- MT1G (metallothionein 1G)
- PECAM1 (platelet and endothelial cell adhesion molecule 1)
- BBLN (bublin coiled coil protein)
- TMEM158 (transmembrane protein 158)
- MEIS2 (Meis homeobox 2)
- LAMP3 (lysosome associated membrane protein 3)
- ALDH5A1 (aldehyde dehydrogenase 5 family member A1)
- HLA-E (major histocompatibility complex, class I, E)
- HLA-B (major histocompatibility complex, class I, B)
- FHL1 (four and a half LIM domains 1)
- ALDH1A3 (aldehyde dehydrogenase 1 family member A3)
- MXRA7 (matrix remodeling associated 7)
- BCHE (butyrylcholinesterase)
- IGFBP2 (insulin like growth factor binding protein 2)
- HLA-DRA (major histocompatibility complex, class II, DR alpha)
- TFPI2 (tissue factor pathway inhibitor 2)
- WSB1 (WD repeat and SOCS box containing 1)
- CXCL8 (C-X-C motif chemokine ligand 8)
- ALDH1A2 (aldehyde dehydrogenase 1 family member A2)
- SGCB (sarcoglycan beta)
- IFITM3 (interferon induced transmembrane protein 3)
- TPP1 (tripeptidyl peptidase 1)
- EMP1 (epithelial membrane protein 1)
- RAMP1 (receptor activity modifying protein 1)
- CCL20 (C-C motif chemokine ligand 20)
- PTCH1 (patched 1)
- HLA-DPB1 (major histocompatibility complex, class II, DP beta 1)
- HLA-F (major histocompatibility complex, class I, F)
- MT1H (metallothionein 1H)
- CTSB (cathepsin B)
- C3 (complement C3)
- CAV1 (caveolin 1)
- WT1 (WT1 transcription factor)
- EMX2 (empty spiracles homeobox 2)
- PBLD (phenazine biosynthesis like protein domain containing)
- LAPTM5 (lysosomal protein transmembrane 5)
- GPNMB (glycoprotein nmb)
- MMP9 (matrix metallopeptidase 9)
- MT1X (metallothionein 1X)
- TMEM45A (transmembrane protein 45A)
- GPX1 (glutathione peroxidase 1)
- PSMB8 (proteasome 20S subunit beta 8)
- ITM2C (integral membrane protein 2C)
- FOSB (FosB proto-oncogene, AP-1 transcription factor subunit)
- GADD45B (growth arrest and DNA damage inducible beta)
- IGFBP3 (insulin like growth factor binding protein 3)
- NCAM1 (neural cell adhesion molecule 1)
- EPHX1 (epoxide hydrolase 1)
- GUK1 (guanylate kinase 1)
- COL6A2 (collagen type VI alpha 2 chain)
- LPL (lipoprotein lipase)
- PCK1 (phosphoenolpyruvate carboxykinase 1)
- SPARCL1 (SPARC like 1)
- 1060P11.3
- MOXD1 (monooxygenase DBH like 1)
- PLVAP (plasmalemma vesicle associated protein)
- CSRP2 (cysteine and glycine rich protein 2)
- STEAP1 (STEAP family member 1)
- SERPINE1 (serpin family E member 1)
- PSMB9 (proteasome 20S subunit beta 9)
- SAT1 (spermidine/spermine N1-acetyltransferase 1)
- NOS3 (nitric oxide synthase 3)
- HLA-DQA1 (major histocompatibility complex, class II, DQ alpha 1)
- RGCC (regulator of cell cycle)
- MGLL (monoglyceride lipase)
- FYN (FYN proto-oncogene, Src family tyrosine kinase)
- CCNA1 (cyclin A1)
- MME (membrane metalloendopeptidase)
- HLA-G (major histocompatibility complex, class I, G)
- IGFBP7 (insulin like growth factor binding protein 7)
- MMP1 (matrix metallopeptidase 1)
- PRSS21 (serine protease 21)
- HLA-DQB1 (major histocompatibility complex, class II, DQ beta 1)
- RGS1 (regulator of G protein signaling 1)
- PLAU (plasminogen activator, urokinase)
- CP (ceruloplasmin)
- ECM1 (extracellular matrix protein 1)
- HLA-C (major histocompatibility complex, class I, C)
- ATF3 (activating transcription factor 3)
- SEL1L3 (SEL1L family member 3)
- NT5DC2 (5'-nucleotidase domain containing 2)
- HCP5 (HLA complex P5)
- A2M (alpha-2-macroglobulin)
- TBC1D9B (TBC1 domain family member 9B)
- CD74 (CD74 molecule)
- XIST (X inactive specific transcript)
- GFPT1 (glutamine--fructose-6-phosphate transaminase 1)
- ADD3 (adducin 3)
- CCN1 (cellular communication network factor 1)
- PCP4 (Purkinje cell protein 4)
- HLA-DPA1 (major histocompatibility complex, class II, DP alpha 1)
- IFI27 (interferon alpha inducible protein 27)
- LCN2 (lipocalin 2)
- LMO4 (LIM domain only 4)
- MXRA5 (matrix remodeling associated 5)
- SLC6A8 (solute carrier family 6 member 8)
- UCHL1 (ubiquitin C-terminal hydrolase L1)
- SPRY4 (sprouty RTK signaling antagonist 4)
- PTGS1 (prostaglandin-endoperoxide synthase 1)
- SERPING1 (serpin family G member 1)
- MSX1 (msh homeobox 1)
- MT1F (metallothionein 1F)
- CCN2 (cellular communication network factor 2)
- MT1E (metallothionein 1E)

Decreased expression (72):
- ACBD3 (acyl-CoA binding domain containing 3)
- AMD1 (adenosylmethionine decarboxylase 1)
- APPBP2 (amyloid beta precursor protein binding protein 2)
- ARID4B (AT-rich interaction domain 4B)
- AURKA (aurora kinase A)
- BASP1 (brain abundant membrane attached signal protein 1)
- CCNA2 (cyclin A2)
- CD24 (CD24 molecule)
- CDC42EP4 (CDC42 effector protein 4)
- CDCA4 (cell division cycle associated 4)
- CENPA (centromere protein A)
- CSTF1 (cleavage stimulation factor subunit 1)
- CYP1B1 (cytochrome P450 family 1 subfamily B member 1)
- DBF4 (DBF4-CDC7 kinase regulatory subunit)
- DLK1 (delta like non-canonical Notch ligand 1)
- DNAJA1 (DnaJ heat shock protein family (Hsp40) member A1)
- DNAJB1 (DnaJ heat shock protein family (Hsp40) member B1)
- EAPP (E2F associated phosphoprotein)
- FBP1 (fructose-bisphosphatase 1)
- GATA3 (GATA binding protein 3)
- GCH1 (GTP cyclohydrolase 1)
- GDI2 (GDP dissociation inhibitor 2)
- GRWD1 (glutamate rich WD repeat containing 1)
- GSPT2 (G1 to S phase transition 2)
- HOXC6 (homeobox C6)
- HSPA8 (heat shock protein family A (Hsp70) member 8)
- HSPH1 (heat shock protein family H (Hsp110) member 1)
- IDI1 (isopentenyl-diphosphate delta isomerase 1)
- IGF1R (insulin like growth factor 1 receptor)
- INPP4B (inositol polyphosphate-4-phosphatase type II B)
- IRS2 (insulin receptor substrate 2)
- KYNU (kynureninase)
- MAP7 (microtubule associated protein 7)
- MRPS2 (mitochondrial ribosomal protein S2)
- MRPS30 (mitochondrial ribosomal protein S30)
- MYBPC1 (myosin binding protein C1)
- NET1 (neuroepithelial cell transforming 1)
- NOL11 (nucleolar protein 11)
- NOTCH2 (notch receptor 2)
- NRIP1 (nuclear receptor interacting protein 1)
- OPN3 (opsin 3)
- PBX3 (PBX homeobox 3)
- PHF20 (PHD finger protein 20)
- POLE2 (DNA polymerase epsilon 2, accessory subunit)
- POP4 (POP4 ribonuclease P/MRP subunit)
- PPM1D (protein phosphatase, Mg2+/Mn2+ dependent 1D)
- PSMD12 (proteasome 26S subunit, non-ATPase 12)
- RAE1 (ribonucleic acid export 1)
- RBM34 (RNA binding motif protein 34)
- RPP38 (ribonuclease P/MRP subunit p38)
- SLC38A2 (solute carrier family 38 member 2)
- SMG8 (SMG8 nonsense mediated mRNA decay factor)
- SOX4 (SRY-box transcription factor 4)
- SSBP2 (single stranded DNA binding protein 2)
- TASOR2 (transcription activation suppressor family member 2)
- TBX3 (T-box transcription factor 3)
- TFAP2C (transcription factor AP-2 gamma)
- TFB2M (transcription factor B2, mitochondrial)
- TFF1 (trefoil factor 1)
- TIMM9 (translocase of inner mitochondrial membrane 9)
- TLR4 (toll like receptor 4)
- TM4SF1 (transmembrane 4 L six family member 1)
- TOB1 (transducer of ERBB2, 1)
- TPBG (trophoblast glycoprotein)
- TPD52L1 (TPD52 like 1)
- TSPYL5 (TSPY like 5)
- UBE2C (ubiquitin conjugating enzyme E2 C)
- USP7 (ubiquitin specific peptidase 7)
- XBP1 (X-box binding protein 1)
- YTHDF1 (YTH N6-methyladenosine RNA binding protein F1)
- YWHAE (tyrosine 3-monooxygenase/tryptophan 5-monooxygenase activation protein epsilon)
- ZNF217 (zinc finger protein 217)

Set: BRD-K92571446_WZ-3105_MCF7_24_h_10_um
